Gene set: CPD002 MCF7 6H-trichostatin a-10.0
Species: Homo sapiens
Database: Enrichr library LINCS L1000 Chem Pert
Set type: genes differentially expressed after treatment with a drug or compound
Resource: https://clue.io/

Up-regulated or higher (85):
- ABR (ABR activator of RhoGEF and GTPase)
- AHCYL2 (adenosylhomocysteinase like 2)
- AKR1C3 (aldo-keto reductase family 1 member C3)
- ALCAM (activated leukocyte cell adhesion molecule)
- AOX1 (aldehyde oxidase 1)
- ARFIP2 (ARF interacting protein 2)
- ARHGAP28 (Rho GTPase activating protein 28)
- ARL4C (ARF like GTPase 4C)
- ATN1 (atrophin 1)
- AURKA (aurora kinase A)
- BAX (BCL2 associated X, apoptosis regulator)
- C10orf95 (chromosome 10 open reading frame 95)
- CA12 (carbonic anhydrase 12)
- CA5BP1 (carbonic anhydrase 5B pseudogene 1)
- CALCRL (calcitonin receptor like receptor)
- CALM1 (calmodulin 1)
- CCDC144A (coiled-coil domain containing 144A)
- CCNA1 (cyclin A1)
- CCND2 (cyclin D2)
- CD3E (CD3 epsilon subunit of T-cell receptor complex)
- CDC45 (cell division cycle 45)
- CDKN2A (cyclin dependent kinase inhibitor 2A)
- CEP68 (centrosomal protein 68)
- CEP72 (centrosomal protein 72)
- CHIT1 (chitinase 1)
- CMPK1 (cytidine/uridine monophosphate kinase 1)
- COL1A1 (collagen type I alpha 1 chain)
- COPE (coat protein complex I subunit epsilon)
- CRYGA (crystallin gamma A)
- CRYGB (crystallin gamma B)
- CRYGC (crystallin gamma C)
- DBH (dopamine beta-hydroxylase)
- DR1 (down-regulator of transcription 1)
- DSG2 (desmoglein 2)
- DST (dystonin)
- DUSP22 (dual specificity phosphatase 22)
- EPHB2 (EPH receptor B2)
- ERBB3 (erb-b2 receptor tyrosine kinase 3)
- F7 (coagulation factor VII)
- FAM182B (family with sequence similarity 182 member B)
- FGF8 (fibroblast growth factor 8)
- FOXN3 (forkhead box N3)
- GADD45A (growth arrest and DNA damage inducible alpha)
- GATA3 (GATA binding protein 3)
- GHR (growth hormone receptor)
- GNAQ (G protein subunit alpha q)
- GTF2H3 (general transcription factor IIH subunit 3)
- GUCY1B2 (guanylate cyclase 1 soluble subunit beta 2 (pseudogene))
- H2AX (H2A.X variant histone)
- H4C4 (H4 clustered histone 4)
- HEG1 (heart development protein with EGF like domains 1)
- HERC6 (HECT and RLD domain containing E3 ubiquitin protein ligase family member 6)
- HFE (homeostatic iron regulator)
- IDH3B (isocitrate dehydrogenase (NAD(+)) 3 non-catalytic subunit beta)
- IDH3G (isocitrate dehydrogenase (NAD(+)) 3 non-catalytic subunit gamma)
- IGHM (immunoglobulin heavy constant mu)
- IL1R1 (interleukin 1 receptor type 1)
- IL22RA1 (interleukin 22 receptor subunit alpha 1)
- IL6ST (interleukin 6 cytokine family signal transducer)
- ITGB4 (integrin subunit beta 4)
- KAT8 (lysine acetyltransferase 8)
- KAZALD1 (Kazal type serine peptidase inhibitor domain 1)
- KCNJ13 (potassium inwardly rectifying channel subfamily J member 13)
- KIR3DL1 (killer cell immunoglobulin like receptor, three Ig domains and long cytoplasmic tail 1)
- LIG3 (DNA ligase 3)
- LIMCH1 (LIM and calponin homology domains 1)
- MAMLD1 (mastermind like domain containing 1)
- MAP2K2 (mitogen-activated protein kinase kinase 2)
- MAP3K4 (mitogen-activated protein kinase kinase kinase 4)
- MCOLN1 (mucolipin TRP cation channel 1)
- MEIS3P1 (Meis homeobox 3 pseudogene 1)
- MELK (maternal embryonic leucine zipper kinase)
- MTMR7 (myotubularin related protein 7)
- NBR1 (NBR1 autophagy cargo receptor)
- NCR3 (natural cytotoxicity triggering receptor 3)
- NOTCH1 (notch receptor 1)
- NPM1 (nucleophosmin 1)
- PLPP1 (phospholipid phosphatase 1)
- PLS1 (plastin 1)
- PPIL2 (peptidylprolyl isomerase like 2)
- PROM1 (prominin 1)
- PRPF18 (pre-mRNA processing factor 18)
- RIPOR1 (RHO family interacting cell polarization regulator 1)
- TAF7L (TATA-box binding protein associated factor 7 like)
- ZNF586 (zinc finger protein 586)

Down-regulated or lower (74):
TCERG1, CD3G, NOC2L, ELK4, ASGR1, ZSCAN12, BCR, UBE2L6, CD4, RPAP1, BHLHE40, CD81, NTRK2, DAXX, CLIC3, ARID4B, ASAH1, TMCO1, DBP, KBTBD2, CLCNKB, LYRM1, TUBB6, LSM14A, ABLIM1,
CTNND1, B3GALT1, ALMS1, ARL3, METRN, GPR161, SMNDC1, CASP1, TRAPPC6A, ATP9A, CRB1, OXA1L, IFNGR1, CDHR1, IFNA2, CPM, PDE4DIP, RFX5, CASP3, CEP57, ATP6V0C, NUSAP1, PUM2, DMAC2L, ARHGAP25,
DSP, BICD2, CRHR2, PCM1, RFC2, XPNPEP2, ALDOC, OARD1, CCHCR1, SHTN1, CDC42EP2, SERPINE1, ADD3, ATP6V0E1, HILPDA, CAD, PHGDH, RECK, CSPG5, ATP2A3, NUS1P3, AAGAB, AFF1, LRRC15
